Compound: metacycline
Species: Homo sapiens
Database: DSigDB
Evidence: expression signature from Connectivity Map microarrays

Up in MCF7 cells (1):
S100A8
